Gene set: KU-C103904N
Species: Homo sapiens
Database: Enrichr library LINCS L1000 Chem Pert Consensus Sigs
Set type: genes differentially expressed after treatment with a drug or compound
Resource: https://maayanlab.cloud/sigcom-lincs/#/Download

Up-regulated or higher (246):
ABAT, ABCA8, ABCC3, ACAT2, ACKR1, ACSM3, ACTA2, ADD3, ADIRF, ADO, AGR2, AGT, AGTR1, AK4, AKAP12, ALCAM, ALDH1A1, ALDH1A2, ALOX5, AMIGO2, ANG, ANK2, ANO1, ANXA3, ANXA4,
AOC1, AOC3, APOD, AQP1, AQP3, ATP1A2, ATP2A3, ATP8B1, AZGP1, BCAS1, BCHE, BEX1, C7, CALCA, CCL19, CD200, CD52, CD99, CDH1, CEACAM1, CEACAM5, CEACAM6, CFD, CFH, CLGN,
CLIC4, CNN1, COCH, COL14A1, COL1A2, COX7A1, CREB3L1, CRIP1, CRISPLD2, CSRP1, CTSH, CYB5A, CYBA, DACH1, DCN, DES, DKK3, DNAJB1, DNAJB6, DNASE1L1, DPT, DPYSL2, DPYSL3, ECM1, EHD3,
EIF5A, F5, FA2H, FABP4, FADS1, FAXDC2, FBLN1, FBP1, FBXW12, FCGRT, FERMT1, FGL2, FHL1, FHOD3, FILIP1L, FKBP1B, FN1, FOXA1, FTH1, FXYD3, G0S2, GALNT6, GCA, GDF15, GPX2,
GREB1, GREM1, GRK5, GSTO1, GSTP1, GUCY1A1, GUK1, HEY1, HILPDA, HMGCS1, HMGCS2, HPGD, HSPA2, ICA1, IDH2, IFI27, IFI6, IGFBP5, IL33, INHBA, INSIG1, IRS1, ISG20, KCNE4, KLK11,
KRT13, KRT19, LAMC1, LARP6, LDB3, LGALS3BP, LMO2, LPAR1, LRRFIP1, LTBP1, LXN, LYZ, MANSC1, MAP4K4, MARCKS, MATN2, MDK, MECOM, MFAP4, MINK1, MLPH, MME, MPO, MS4A1, MSMB,
MSMO1, MYBPC1, MYH11, NEBL, NKG7, NKX3-1, NMI, NPIPB3, NRN1, NSDHL, OLFML3, P4HA1, PAN2, PATJ, PCCA, PCP4, PDGFRL, PDZRN3, PIP, PLCB1, PLCB4, PLN, PNKP, POU4F1, PPARG,
PPP1R3C, PROM1, PTGIS, PTX3, PXMP2, PYCARD, PYGB, QPCT, QSOX1, RBM47, RCN1, RETREG1, RGS10, RGS5, RPS4Y1, RUFY2, RUFY3, S100P, SCD, SCG5, SCUBE2, SEC62, SEMA3C, SEMA5A, SEMA6A,
SERPINB6, SH3BGRL, SH3TC1, SKAP2, SLC12A2, SLC16A4, SLC2A1, SLC2A10, SLC35E3, SMTN, SORBS1, SOX9, SPARC, SPINK1, SPINT2, SQLE, SRC, SRGN, SSPN, STC2, STK39, SULT1C2, SYNM, SYT1, TBC1D9,
TCN1, TFF1, TFF3, TFPI, THBS2, TIMM17B, TIMP1, TMC5, TMEM63A, TNFAIP6, TNS1, TPPP3, TSPAN8, TSPYL5, UCHL1, UGT2B28, VCL, WDR45, ZBTB20, ZNF160, ZNF586

Down-regulated or lower (246):
OXA1L, S100A8, IL2RB, SLC1A3, CRABP1, KRT10, DBP, AZU1, CLEC2B, TENM3, LYPD1, SKP2, GINS4, MAMLD1, AIM2, STAP1, FUS, PPT1, TLE1, DNASE2, ITK, IFRD2, KLHL7, MEX3D, ADARB1,
CHAF1B, TAF9B, STAM, YWHAZ, HBD, PLK2, S100A9, GNAS, P3H2, AKT2, GABRP, PPP2R5E, QTRT1, ARMC1, RAB5C, HSP90AB1, LCN2, TMEM259, ELL2, ENPP1, CALML5, PTP4A1, TACC3, CALB2, TSPAN4,
ST6GALNAC5, E2F2, ATP6V1C1, SCARA3, MAGEA1, U2AF1, PBX3, SDC2, DYRK1A, CXCL1, ANXA2, MET, HIP1, KRT16, CCN2, STUB1, CTSV, TSC22D1, PLAAT3, EPYC, TNFRSF12A, RNFT1, NNAT, SCRIB, SRGAP2,
SHISAL1, PGBD5, HOMER3, LMO4, CDCA3, TEAD4, CXCL14, TRIB2, MT2A, APOBEC3B, TFAP2C, RHOBTB3, COL2A1, LAPTM4B, SATB2, WT1, ST3GAL5, CCNB1, MTDH, MSL1, AK1, CALR, ATP8B4, FOLR1, MCOLN1,
TBCC, UGT2B17, TUBB3, PDP1, SLC34A2, BOP1, KCTD5, KPNA2, EIF3H, CYP1A1, NOSIP, KIF20A, ADORA1, CHRNA1, RXRA, TMEM158, GSTZ1, CXADR, SNTB1, SUMO3, PTTG1IP, CNDP2, RAB14, ASS1, GLE1,
NCOA2, STAT3, CUTA, MDFIC, ATP6V0E2, TRPS1, MICALL1, WASL, PSMD10, MED6, FLRT2, TTR, PSMC2, ALG6, GTF2H4, KRT17, SBNO2, NSA2, TRAM1, CCN1, DLX2, MTERF3, PLS3, MAN1C1, ABCF2,
IFITM2, TPX2, CNR1, GNA13, CEP70, POP5, RRS1, CHI3L1, GLDC, BSG, STAB1, CAPRIN1, PLCL2, CADM1, SCARB2, ACD, BST2, PMP22, NR2F6, POSTN, TLK2, MT1E, KLF9, FAM3C, MAFB,
DDA1, MAGEA12, ACSS3, ARHGAP44, EBAG9, PEG10, HGH1, NSMF, DNAJC6, PBK, SATB1, TDO2, GPR37, TGFBR2, EN1, PLK1, SPOCK2, FAM110B, BTG3, RPS6KA5, NLRP2, CCL8, PPBP, GTF2I, SON,
TASOR2, REG3A, MYBL1, EIF4G2, ACTB, XYLT1, IKZF1, MCM10, CHST11, SIRT3, MAGEA4, HSPA13, NR1D2, AKAP7, MMP10, C2CD2, OASL, NPM1, EFHD1, GCG, CLTC, ATF3, TLR4, YTHDF1, UTP14A,
ANTXR1, MUC16, CHAC1, CNOT4, TNFSF10, PFN2, VPS28, RAD23B, PRIM2, NUP205, PPL, TM4SF1, DHRS11, CLU, VTCN1, KLHL21, SNX10, CITED2, NELL2, SLC29A1, CCR7
